COQ7
Homo sapiens, CM4AI KOLF21J CRISPRi Gene Perturbation Atlas, Harmonizome

Up-regulated genes (227):
AADACL3, ABCC11, ABRA, ACKR5, ACTL8, ADAM20, ADGRD1, ADGRF1, AEBP2, AIFM3, ANAPC11, ANGPTL3, ANKRD61, APOE, AQP6, AQP7, ARHGAP18, ARHGAP40, ARMC3, ASCL4, ATP5MC1, ATRN, BAIAP2, BHMT2, BPIFB1,
C11orf16, C11orf87, C17orf107, C1QL2, C8orf48, CA6, CAMP, CAPN3, CARD18, CASP4, CASTOR1, CCDC154, CCDC83, CDH26, CEP104, CER1, CES4A, CFAP20DC, CHADL, CIB3, CMTM5, COL2A1, COLEC10, COXFA4L2, CSRP3,
CTAGE9, DHRS9, DKK1, DNAH12, DSG1, EEA1, EHMT1, EIF4E1B, ELOVL3, EPHB3, EPHB4, FAM167A, FAM217B, FCMR, FFAR4, FOXC2, FPGS, FSHR, GADL1, GALNT3, GATA3, GBA3, GJD4, GLB1L2, GPR21,
GRAP2, GRK3, GTF2H2C, GZMA, H2AC12, HAVCR1, HEATR4, HMX3, HNF1A, HSD3B7, HSPA1A, HSPB9, IFITM5, IQGAP2, ISLR, ITGBL1, JAML, KASH5, KCNJ4, KCNRG, KLF1, KLK10, KLK6, KLK8, KNOP1,
KYNU, LAMP1, LBHD1, LCN8, LDB3, LDHAL6B, LEF1, LHX2, LMNTD1, LRCOL1, LRTM2, LTF, LTK, LY6G6C, LY96, MBLAC1, MGP, MRGPRX3, MRPL22, MRPS12, MS4A15, MYBPC1, MYEOV, MYH15, MYMK,
NDP, NDUFAF7, NDUFC1, NHLRC4, NOD2, NPFF, NTN5, OLFML2B, OR2AG1, OR52P1, OR6F1, OST4, OTOS, OXER1, P2RY1, P4HA3, PAGE4, PCDHAC2, PCDHGC5, PDE6G, PGAP2, PGC, PIP4K2C, PKN2, PLA2G2A,
PLB1, PLCD4, PLCL2, PLCZ1, PNPO, PPP1R12C, PRSS56, PSCA, PUS7L, RAVER2, RBBP8NL, REXO1, RNF217, ROBO2, RPEL1, RPL12, RRAD, RSPH10B2, RSPH6A, S100A14, SAG, SBSN, SCEL, SCRT1, SERINC4,
SETSIP, SFTPD, SGSM1, SIX3, SKOR2, SLC10A5, SLC14A2, SLC16A7, SLC25A43, SLC38A3, SLX1A, SMCO3, SOWAHB, SPATA31G1, SPATA9, SRGAP3, STKLD1, TAL2, TAS2R5, TBC1D13, TCF7L2, TGM6, TGM7, TIGD3, TLE6,
TM4SF1, TM4SF20, TMA7B, TMDD1, TMEM271, TMPRSS4, TNFSF15, TNR, TNRC6A, TRH, TRIM10, TRIM31, TRIM60, TRMT112, TSGA13, TSSK3, TTPAL, UPK3B, VIT, WDR17, YJEFN3, ZACN, ZBTB42, ZC3H11B, ZFAND1,
ZMAT4, ZNF726
